Organism: Homo sapiens
Source: Harmonizome dataset CM4AI KOLF21J CRISPRi Gene Perturbation Atlas
Set type: gene perturbation
Association: gene-gene perturbation associations by differential expression of gene A following perturbation of gene B
Measurement: gene expression by RNA-seq

Increased expression (260):
PCDHA3, ANKRD22, IL22RA1, PRELP, TMEM244, ATXN7L2, CILP, CAPNS2, SOX14, GRXCR2, PCDHGB3, AMTN, BMP8B, CELF3, SPATA31A6, CAPN14, FPR1, ZNF99, PDILT, TPBGL, HRH4, UPK3B, SELPLG, CDH5, SDR9C7,
ENTHD1, BSND, PLCH2, NFAM1, NEU4, SLC28A2, KHDC3L, KCNE2, FABP12, F2, KYNU, NUDT18, GNRH1, HBM, LBX2, DENND6B, HLA-DPA1, TMEM217, TMEM71, SSTR3, CIITA, SHCBP1L, MYOM3, SLC39A5, RFPL2,
UBE2U, NRROS, GCKR, SFTPC, ABCG5, GUCY2D, OVCH1, PCDHA5, THSD8, VEGFD, SMIM38, PMIS2, DERPC, ARX, TRAPPC3L, VN1R2, ADRB1, SAG, ASB4, SRPK3, DOK7, GK3, PLAAT2, EXOC1L, WASH8P,
NOTCH2NLB, LOC124900467, MDFIC2, H4C15, MINDY4B, MEIOSIN, CHCT1, SPDYE9, RTL5, PLPP4, MYL10, GATA1, NDP, ARMS2, SH3TC1, GZMM, IL5, S1PR1, ANXA10, PSAPL1, THPO, CLEC3A, ERVFRD-1, PCDHB10, POMC,
CCR4, OVOL1, SDR16C5, HNF1B, LTF, DLK2, IL16, MMD2, STARD6, BLNK, VCX3A, ADIG, C9, TSPO2, DTHD1, HIGD2B, NGB, PRPH, RPA4, ENDOU, CCDC154, ZNF132, C20orf144, EGR3, SMKR1,
HS3ST6, PHOSPHO1, TMIGD2, SLC4A1, AZIN2, DMTN, PRSS57, ANKRD62, HLA-DQA2, MFSD6L, SVOP, CATIP, ZNF541, NUPR1, WFDC6, CALHM3, CGB7, C11orf16, CD53, SH2D4B, POU2AF1, CPA3, INHA, MUC13, POF1B,
HRCT1, DQX1, KLHL1, HHLA2, CXCR4, GLOD5, MAP3K19, VWA3B, CLEC4D, EPO, NLRP6, ZNF396, CCDC78, ITGA8, CNR2, IL17B, TMEM151A, DNAH8, KCNK18, DEFB123, TAGLN, NEUROD2, ITIH6, STEAP4, SGCG,
CCDC83, RHOJ, CD22, AREG, MS4A12, NRGN, KCTD4, LYPD5, ORM1, SLITRK3, NUTM2D, GFY, SLC30A10, TYR, ERVV-1, NXF2B, CYP2C19, PPP1R3A, LEUTX, TGM4, TMPRSS12, LRRC38, SLC25A34, VPS11, MC1R,
TANC2, PNPO, PKD1, MOV10, TBCK, NBPF1, RASSF10, PCDHGA1, RP1L1, CLC, SIN3A, TBC1D7-LOC100130357, CRIP2, PCSK5, ABCA10, EPS15, USP10, IL15, HTR1F, CDC6, C6orf136, ERMP1, RPE, PER2, DONSON,
PLEKHA7, PTGER4, IMMP2L, ADSS1, PLB1, DUSP26, PLXNA2, DIAPH1, ZNF577, ADAM19, PINK1, CRPPA, TNRC18, WDR43, UTP3, FAM241B, ERVK3-1, COG1, RIF1, PLSCR2, CNTN2, OPLAH, ADRA2A, TVP23B, ASB14,
SERPINE1, DNASE1, KCNC3, ACYP2, TMX3, HNF4G, NOC2L, SAMD4A, CGGBP1, RORB

Decreased expression (107):
KISS1R, SLC16A8, UPB1, PNMA3, CARD9, ELMO3, DGAT2L6, SLC26A3, PVRIG, HINT2, C17orf100, MANSC4, TMC8, PRSS22, SOST, NOXRED1, SGK2, SOX30, RASSF9, TMEM79, CHRNB2, ZNF703, DNAH12, PTPRQ, STYXL2,
DAW1, CATSPERZ, FNDC11, LIPT2-AS1, RPS21-DT, SLC36A2, IRF2-DT, P2RX7, GNGT2, LAMTOR1, TMEM61, CDH10, AMBP, CBX8, NHLRC1, RGS22, B3GALT2, DDTL, SCD5, TGIF2, CHST9, UST, TRIM22, SDHD, IQGAP1,
CKLF, AATF, ARHGEF19, H4C9, DEDD, CARMIL3, LIPE, C6orf52, MINAR1, DORIP1, PNMT, DNAAF2, ATIC, PPP1R9A, NPTX1, CERCAM, CYP2J2, SCN1B, LIF, MIXL1, SNAP23, EPHA3, NPIPB6, TP53TG5, ANXA9,
FBXW10B, CBR4, H4C5, MPHOSPH8, TRMT6, ZNF273, RPIA, RNF207, POLR2J3, VMP1, MRPL14, FSD1, SLC16A3, ZBTB38, EFNA5, POLD4, RNASEH2A, PRKACA, PTPRS, PKP3, TUBA4A, PLAC8, UAP1L1, VHL, DPM1,
LDLRAD3, ZNF253, YOD1, GOLGA5, GHRL, COPRS, GOLGA6L10

Gene list: C2CD4B
C2 calcium dependent domain containing 4B (NCBI Entrez Gene Database, 388125)
